CPC005 A549 6H-calyculin a-10.0
Homo sapiens, Enrichr library LINCS L1000 Chem Pert

Set type: genes differentially expressed after treatment with a drug or compound
Resource: https://clue.io/

Up-regulated or higher (72):
ADSL, ADSS2, AFF1, AMBN, ARHGAP19, ARHGAP25, BBX, BRAP, C11orf71, CA4, CACNG5, CAP2, CARMIL1, CASP6, CCDC59, CD44, CDC14A, CDK10, CEP72, COQ8A, DCAF11, DNAJC16, DOCK9, ECEL1, EDA,
EIF4EBP2, FGF14, FOXC2, FOXF1, GABBR2, GGA2, GLP2R, GPR22, GYPA, HDAC6, HEG1, HEMK1, HOMER2, HSPA1L, IFNGR1, IGHM, IL1RN, ITIH4, JPT2, NFX1, NSMAF, OCM2, PHKB, PLXDC1, PLXNA1,
POLR1HASP, PRCP, REEP5, RFX1, RITA1, RNPS1, TRPM3, ZNF787, ZNF79, ZNF821, ZNF839, ZNF84, ZNF93, ZNHIT1, ZNHIT2, ZNHIT6, ZNRF4, ZP2, ZPBP, ZRSR2, ZSCAN12, ZYX

Down-regulated or lower (46):
MROH9, GABRA4, ASB4, GOLPH3L, FAM234B, BMP15, ANKRA2, ITGA4, KDELR2, PARP2, LYRM1, CAT, SNHG20, CDC14B, CALY, ALDOA, APMAP, PARD3, FASTKD5, LMF2, ATP2A3, FOS, TOR1A, UFM1, PSME4,
BMP8A, TAFAZZIN, ALDH9A1, ENPP1, CHD3, MAP3K4, CLEC1B, STK10, CENPC, TMEM230, DNAH3, ARHGAP15, CNOT8, ARFGAP1, C2CD2L, DLK2, DCUN1D4, ADRB3, EIF4EBP1, ACO2, DKFZP434A062
